Gene list: Canthaxanthin
Species: Homo sapiens
Database: Enrichr library LINCS L1000 Chem Pert Consensus Sigs
Set type: genes differentially expressed after treatment with a drug or compound
Resource: https://maayanlab.cloud/sigcom-lincs/#/Download

Up-regulated or higher (247):
PHACTR4, CRYBG3, CXADR, SPTAN1, MT2A, ACAT2, NUDT11, ZNF589, YWHAB, MYH10, MT1E, KIF21B, TRIM36, COX5B, MUC5B, BIK, CCDC86, DUOX2, MAGEA1, SERINC5, PDZK1IP1, PHF1, ETNK1, DDX3Y, UCP2,
MAGEA6, ELMO1, ZMYM2, DEFB1, PIP4K2C, SELL, MAP4K3, NCK2, PLBD1, HOXD1, KDM5D, MORC4, TNFRSF4, MYH11, NAT1, TPTE, PRKCB, AK4, SEL1L, ABCG2, PELI1, SPRY4, HLA-DMA, KLF11, KLK5,
PLOD2, SVIL, SORT1, ESYT1, DEPTOR, ABAT, FMO2, ITFG1, EAPP, MAN1C1, A2M, WFDC1, FXYD5, MYO1B, FABP5, SLPI, MPDZ, ZFP36L2, LAMC1, MT1H, F2RL1, DIPK1A, S100A7, TFF3, USP9X,
STXBP6, TNFSF10, SSX1, PTPRZ1, IL1B, PLAT, SPDEF, DSG1, TENT5A, MT1HL1, DEFB4A, PLSCR3, TICAM1, DPYSL3, HOMER2, FAM162A, EGF, ADAT1, LEF1, HOMER1, SPINK4, FRZB, DNAJC6, NPRL2, CDSN,
STC1, SPTBN1, TNFAIP8, EIF1AY, PDCD6IP, RPP38, PI3, NCOA2, SMAP1, HK2, RPS4Y1, CSGALNACT1, CLGN, TGM2, SLC25A14, PRKCQ, OASL, CFI, ZNF706, CASP10, DYNLL1, COL9A2, TENT5C, RBPJ, COX6A1,
MAGEA12, KLK11, TGFBI, ARMCX3, ZEB1, COLGALT2, NID2, CELSR2, NDRG1, FCGBP, KRT16, PSME4, LAP3, COMMD3, ARHGAP32, CAV2, LMO3, COG7, SELPLG, PIM2, LAPTM4B, ACTG2, ACSL3, COL4A2, CAST,
IGLL1, SIDT2, KLK10, MEA1, P3H2, ELOVL2, SMPDL3A, HGD, HLA-DQA1, PREPL, HSD17B6, HSD17B11, MARCKS, UBQLN2, FRY, GSTM3, CHN1, MUC5AC, SCD, AFF1, GNAI1, VTCN1, GTPBP8, SERPINA1, FEZ2,
ETV1, SASH1, STAM, EML4, SLC4A4, CYB5R1, RGS5, BLVRB, RLN1, REEP5, FLNB, TIAM1, KCNJ16, AQP3, ELANE, FGFR3, MMP3, CAV1, UBE3B, SPAG4, TBC1D9B, NDNF, MFHAS1, NMU, IL6,
VAPB, SLC2A3, SNX10, SGPP1, TM9SF4, TFF1, CBFA2T2, SERPINE2, KIF5C, DYNLT3, PDHX, ASXL2, NES, MAGEA3, SERPINB7, MCCC2, RAB3B, SLC2A1, PTPRN2, SERPINB6, KRT1, JUP, ARMCX6, DHCR24, GPRC5A,
COL4A5, FLG, KDM3A, SLCO3A1, IER5, TFAP2C, CTSV, S100A9, CHI3L1, MT1G, CEP57, AKR1C3, KLK8, MINPP1, LGR4, HILPDA, LBH, MAST2, CLEC2B, HIC2, FZD6, F3

Down-regulated or lower (244):
ACAT1, ACSL5, ADAMTS1, ADIRF, AEBP1, AGR2, ALAS2, ALDH1L1, ALDH2, ALDH7A1, ANP32A, ANPEP, ANXA2, AOPEP, AP2M1, APMAP, ARHGEF40, ARIH1, ARL6IP5, ASPN, ATF1, ATF3, ATF4, BCL2, BDH1,
BGN, BIRC2, BZW1, CA12, CADPS2, CALCA, CAPN1, CAPN6, CCL5, CCN1, CCN2, CCN3, CD63, CD72, CD81, CD8A, CD9, CDKN2C, CDV3, CEACAM1, CES1, CFTR, CHST2, CLPX, CLU,
CNN3, COCH, COX7A1, CPB1, CPT1A, CRISP3, CST7, CSTA, CTBP2, CTNND1, CTSH, DDHD2, DDX10, DIXDC1, DKK1, DLD, DSTN, DUSP6, EGR1, EIF4G1, EIF5A, ELF5, EMP1, EMX2, EPCAM,
EVL, F13A1, FAS, FBN2, FBXO2, FGF9, FGFR1, FLT3, FOSB, FOXJ3, FOXO1, FPGS, GAS1, GLCE, GNA11, GOLIM4, GPX1, GRB14, GREM1, GSTA1, GTPBP4, HDDC2, HEY1, HNRNPA1, HSPB6,
HSPE1, IER2, IFI27, IGFBP6, IL13RA1, INPP5A, IRX5, ITGBL1, JCHAIN, KCNJ12, KDM6A, KIAA0930, KLF6, KLRK1, KRR1, KRT19, KRT7, LAMP5, LGALS3, LPAR1, LPAR6, LRRC15, LRRC17, LSP1, LTF,
LYST, MAOB, MB, MCCC1, MCL1, MCTP1, MECOM, MEST, METAP2, MGAM, MGP, MMP19, MMP7, MMP9, MSL1, MTUS1, MXRA7, NAE1, NBPF10, NEBL, NFIB, NIP7, NKG7, NOS3, NPIPB3,
NR2F2, NUPR1, NUSAP1, OLFML2B, P4HTM, PAPSS2, PCOLCE, PCP4, PDAP1, PDGFRL, PDIA3, PEG3, PENK, PIK3R1, PIP, PLA2G2A, PLCB4, PLEKHM1, PLPP2, POLR2I, POSTN, PPA1, PPBP, PPIB, PPP1R16B,
PRKAR2B, PRKCH, PRKX, PROCR, PRPF40A, PSAP, PTP4A2, PVALB, RAB11FIP1, RAB13, RAB38, RARRES2, RBM3, RBM34, RCBTB2, REPIN1, RGS1, RGS13, RNASE1, RND3, RRAGD, RTN2, SAR1A, SCPEP1, SCYL3,
SEMA6A, SFRP4, SIX2, SLC24A3, SLC26A3, SLC31A2, SLC6A8, SMAD6, SNCA, SORL1, SOX9, ST3GAL5, STAB1, SUPV3L1, SYT1, TARDBP, TBK1, TCIM, THAP11, TIMM17A, TMEM123, TMEM158, TMPRSS3, TNFAIP6, TNFRSF12A,
TPD52L2, TPM2, TPM4, TRAPPC3, TRIP6, TRPS1, TSPAN8, TWIST1, TXNL4A, UAP1, UCHL1, VGLL4, WASL, WEE1, YEATS4, ZFP36L1, ZIC1, ZNF185, ZNF423
